Organism: Homo sapiens
Source: Harmonizome dataset Tahoe Therapeutics Tahoe 100M Perturbation Atlas
Set type: drug perturbation
Association: gene-drug perturbation associations by differential expression of gene following drug perturbation
Measurement: gene expression by RNA-seq

Increased expression (100):
- AKAP12 (A-kinase anchoring protein 12)
- GAPDH (glyceraldehyde-3-phosphate dehydrogenase)
- MT2A (metallothionein 2A)
- STC1 (stanniocalcin 1)
- PLOD2 (procollagen-lysine,2-oxoglutarate 5-dioxygenase 2)
- RPS6 (ribosomal protein S6)
- HSP90AB1 (heat shock protein 90 alpha family class B member 1)
- SERPINE1 (serpin family E member 1)
- ITGA2 (integrin subunit alpha 2)
- VIM (vimentin)
- TOP2A (DNA topoisomerase II alpha)
- LDHA (lactate dehydrogenase A)
- PTMA (prothymosin alpha)
- HSP90B1 (heat shock protein 90 beta family member 1)
- MSN (moesin)
- CXCL8 (C-X-C motif chemokine ligand 8)
- B2M (beta-2-microglobulin)
- RACK1 (receptor for activated C kinase 1)
- CENPF (centromere protein F)
- APLP2 (amyloid beta precursor like protein 2)
- RPS8 (ribosomal protein S8)
- TMED9 (transmembrane p24 trafficking protein 9)
- BRD2 (bromodomain containing 2)
- NDRG1 (N-myc downstream regulated 1)
- LOC102724023 (glutamine amidotransferase class 1 domain containing 3B)
- CALR (calreticulin)
- KTN1 (kinectin 1)
- SLC2A3 (solute carrier family 2 member 3)
- ZNF395 (zinc finger protein 395)
- FAM13A (family with sequence similarity 13 member A)
- GBE1 (1,4-alpha-glucan branching enzyme 1)
- VEGFA (vascular endothelial growth factor A)
- NPM1 (nucleophosmin 1)
- PTPRD (protein tyrosine phosphatase receptor type D)
- EIF4G2 (eukaryotic translation initiation factor 4 gamma 2)
- TIMP1 (TIMP metallopeptidase inhibitor 1)
- PDIA6 (protein disulfide isomerase family A member 6)
- MAP4K4 (mitogen-activated protein kinase kinase kinase kinase 4)
- MKI67 (marker of proliferation Ki-67)
- PPP1R15A (protein phosphatase 1 regulatory subunit 15A)
- BNIP3 (BCL2 interacting protein 3)
- ENO2 (enolase 2)
- HIVEP2 (HIVEP zinc finger 2)
- TLN1 (talin 1)
- TAPBP (TAP binding protein)
- TXNIP (thioredoxin interacting protein)
- INHBA (inhibin subunit beta A)
- ETS1 (ETS proto-oncogene 1, transcription factor)
- RPS3 (ribosomal protein S3)
- HNRNPA2B1 (heterogeneous nuclear ribonucleoprotein A2/B1)
- GOLGB1 (golgin B1)
- RPL32 (ribosomal protein L32)
- HYOU1 (hypoxia up-regulated 1)
- SEC61G (SEC61 translocon subunit gamma)
- EIF2AK1 (eukaryotic translation initiation factor 2 alpha kinase 1)
- EGR1 (early growth response 1)
- SRRM2 (serine/arginine repetitive matrix 2)
- TPI1 (triosephosphate isomerase 1)
- HSP90AA1 (heat shock protein 90 alpha family class A member 1)
- FOSL1 (FOS like 1, AP-1 transcription factor subunit)
- RPL18 (ribosomal protein L18)
- CALM1 (calmodulin 1)
- EEF1G (eukaryotic translation elongation factor 1 gamma)
- HSPD1 (heat shock protein family D (Hsp60) member 1)
- PDIA4 (protein disulfide isomerase family A member 4)
- FAM107B (family with sequence similarity 107 member B)
- BHLHE40 (basic helix-loop-helix family member e40)
- YBX1 (Y-box binding protein 1)
- RPS12 (ribosomal protein S12)
- H1-2 (H1.2 linker histone, cluster member)
- DYNC1H1 (dynein cytoplasmic 1 heavy chain 1)
- MACF1 (microtubule actin crosslinking factor 1)
- ASPM (assembly factor for spindle microtubules)
- HSPA8 (heat shock protein family A (Hsp70) member 8)
- TPM3 (tropomyosin 3)
- SHB (SH2 domain containing adaptor protein B)
- NEDD4L (NEDD4 like E3 ubiquitin protein ligase)
- HELZ (helicase with zinc finger)
- MYH9 (myosin heavy chain 9)
- PRKDC (protein kinase, DNA-activated, catalytic subunit)
- PCBP3 (poly(rC) binding protein 3)
- LOC112694756 (uncharaterized LOC112694756)
- TGFB1 (transforming growth factor beta 1)
- SEPTIN7 (septin 7)
- RPL17-C18orf32 (RPL17-C18orf32 readthrough)
- RPL36 (ribosomal protein L36)
- PABPC1 (poly(A) binding protein cytoplasmic 1)
- AKAP9 (A-kinase anchoring protein 9)
- ABL2 (ABL proto-oncogene 2, non-receptor tyrosine kinase)
- ATP2B1 (ATPase plasma membrane Ca2+ transporting 1)
- CTSB (cathepsin B)
- CD44 (CD44 molecule (IN blood group))
- PITPNC1 (phosphatidylinositol transfer protein cytoplasmic 1)
- FAM219A (family with sequence similarity 219 member A)
- MIDEAS (mitotic deacetylase associated SANT domain protein)
- DCBLD2 (discoidin, CUB and LCCL domain containing 2)
- DNAJC5 (DnaJ heat shock protein family (Hsp40) member C5)
- PLAUR (plasminogen activator, urokinase receptor)
- ZNF292 (zinc finger protein 292)
- CKAP5 (cytoskeleton associated protein 5)

Decreased expression (100):
NALF1 SEMA5A FN1 GRB10 EXT1 HSPA5 TNS3 PDE4D ZC3HAV1 CADM1 SLC7A11 GFPT1 KCNMA1 VCL SDK1 GNB1 FTL CYP1B1 ZBTB20 DST COL6A3 LOX LPP SBF2 OSMR
TPM4 IQCJ-SCHIP1 AHNAK PTCHD4 PDLIM5 ZFAND3 AUTS2 IARS1 ANTXR2 TPT1 TRIO FNDC3B SOX5 ATXN1 FAM20C AHR FBXO11 CDK13 MKLN1 BMPR2 IL1RAPL1 NF1 ANKRD17 PTPN13 AGAP1
RPS24 NAALADL2 HIBADH NAV3 MAP4 ACTN4 IGF2 CDK14 ZNF804A ANKIB1 PARP14 PTPRG CUX1 LYPD6B TENM3 NQO1 BRAF SQSTM1 AFF4 GPC6 HIPK2 HIP1 RBMS3 IL6ST CACNA2D1
RPS6KC1 KDELR2 ZMYND8 WARS1 SPAG9 HS6ST3 FBXL17 BPTF GDF15 TNRC18 RAB1A TPST1 RERE DPYD PTPRJ ANKRD11 MBD5 SEMA3D WSB1 ANK2 BCAT1 USP34 SEC24D TNNC1 RALY

Gene list: AZD-7648_H4
AZD-7648 perturbation in H4 cell line (Tahoe Therapeutics)
